Organism: Homo sapiens
Source: Enrichr library Gene Perturbations from GEO
Set type: genes differentially expressed after knockdown, knockout, mutation or overexpression of the named gene
Resource: http://www.ncbi.nlm.nih.gov/geo/

Up-regulated or higher (301):
ARL6IP1, CMTM3, MKI67, SPA17, OSCP1, E2F8, ZNF165, KIF24, CENPE, PIP4K2C, GPX3, TMCO1, CARHSP1, TSPAN13, REEP4, ERCC6L, CCP110, DEPDC1, PPT1, CENPF, H2AZ1, MIR147B, SPTY2D1, CDK2AP1, CIRSR,
H2AC14, SACK1D, TULP3, CEP15, PIM1, BIRC3, CCNB1, CBX1, CDKN3, OR2M3, LZTFL1, ARPC3, ADGRF1, TSPAN6, ASB13, CLN6, PTGS2, CRLF2, IQCK, CCL28, WEE1, CCNA2, BCL2L12, TNFAIP3, CCPG1,
PIM2, PPP2R5C, EEIG1, SPCS2, CCNG1, GPSM2, TMPO, EVI2B, KDELR1, SLC12A7, TLCD4, MGAT4B, ASCL3, TMEM71, ZWINT, TPRG1L, ASB2, ZNF204P, ELF3, IRF1, SKA2, AGR2, PIH1D2, ACBD7, NDC80,
BIN1, TSTD1, SYNJ2BP, MATCAP2, TACC3, UGP2, TC2N, VNN1, GID4, CDC23, KIF23, FMO3, AURKB, PRC1, MND1, HBP1, B3GNT5, PRR11, TCTN2, TMEM97, MTFR2, PRCP, CLDN4, BCAS2, APOL1,
CIT, CASP3, UBE2C, CFB, CENPA, ANO6, ARHGEF3, CBX7, FRRS1, NDUFA2, FAM177A1, IFNG, UBE2S, SOD2, GBP2, CACUL1, ECT2, PBXIP1, DHRS3, MMP15, PLEKHB1, C6orf120, ARPP19, CCNG2, CTR9,
INSIG1, ACTBL2, POLE3, TNFSF10, GOLPH3L, NQO1, DNASE2, SHISA3, NDUFA5, ASF1B, ANKRD40, PGM1, CDC25C, MARVELD2, FBXO16, CKAP2L, COX7C, SPAG5, DCTPP1, B4GALT1, H3C1, SSX1, EPN1, GNPTAB, RAC1,
MRPL18, HLA-E, BAIAP3, ADIPOR1, RAD51AP1, TPD52L1, HMMR, PLXNA1, LIMK1, PRRG4, FAM3C, CXCL1, H2AC17, NBPF8, SUV39H1, BSCL2, ASPM, EFNA4, DNAAF11, CYB5A, SERPINA3, PRR13, TPX2, MGAT4A, TTK,
GON7, CCNB2, SUZ12, H4C3, NEIL3, ULBP3, KYNU, NUF2, PLK1, KIF18B, IGLJ3, SHCBP1, TNS4, TK1, RHBDD2, PRUNE1, PANX1, KIF20B, SMC4, G6PD, CDK1, IFI30, PTTG1, PRKAR2A, LRRCC1,
SLC71A1, CCL20, PBK, BUB1, VAMP8, MED29, SEL1L3, YWHAG, RAVER2, CKS2, GBP4, KNL1, HERPUD1, NAAA, CKAP2, LTAP1, RFC4, LAMC2, GGH, MNS1, CDCA8, KLRC4-KLRK1, MED27, SDC4, ICOSLG,
HOOK1, SPNS1, SRP14, H4C2, HMGB2, RUVBL2, KIF18A, LSR, SLC35D2, ROPN1L, GPX4, TMEM41B, KIF15, MYORG, CXCL11, HAUS1, IFT46, H3C2, SERPINB4, CD83, MFSD6, KIF4A, FOXM1, MARCHF8, KLRK1,
TROAP, LCP1, GDF15, KIF2C, RABL2A, EIF4E2, MXD1, MAL2, RUMY4, NCAPH, SELENOP, TMX2, ARHGEF35, SPINT1, CDCA5, CDCA2, ADAM28, KLHDC3, MIR520B, NUCB2, IL1B, NUSAP1, DENND2D, BUB1B, HCP5,
SPRR2B, SLFN13, PAIP2, DOLK, MRS2, NEK2, EDNRB, MED21, CXCL10, TIFA, PIMREG, EPCAM, HJURP, ZCRB1, RPS9, RSL24D1, RNF122, TMEM106C, ARHGEF5, CEP55, RRAGD, STOX1, GNPDA1, TNFRSF9, RFWD3,
DEPDC1B

Down-regulated or lower (299):
ACO1 ACTR3 ADAMTS12 ADAMTS6 ADGRL2 AHNAK ALKBH8 AMZ2 AMZ2P1 ANK2 ANKEF1 ANKRD1 ANKRD20A3P ANO10 ANOS1 AOX1 ARHGAP22 ARHGAP29 ARHGEF28 ARL1 ARL8A ATP11B ATP13A5 ATP2B4 ATP6V0A4
ATXN10 BDNF BDP1 BICC1 BICD1 BLID CAV1 CCDC92 CCN1 CCN2 CD274 CDC42BPA CDK17 CFAP68 CGB5 CHORDC1 CHST11 CILK1 CLNS1A CNOT6 COL12A1 COL13A1 COQ2 COQ5 CORO2A
CPA4 CPED1 CREB5 CRKL CSRP1 CTNNA1 CUZD1 CYTOR DDI2 DENND10 DENND5B DGKD DGKH DGUOK DHX33 DIAPH2 DKK1 DMBT1 DPY19L2P1 DPYSL2 DSC2 DSEL DTNA DUSP1 EDN1
EFL1P1 EGR1 EI24 EIF5AL1 ELK3 ENC1 EPB41L2 ERC2 ETV5 EVC EXTL2 F2RL2 FAF2 FAM138C FAM171B FARSB FAT4 FGF5 FLJ32955 FLRT2 FRAS1 FRMD6 FYN GALNT1 GCKR
GM2A GMFB GNAQ GPR135 GPR155 GSDME HADHB HARS1 HBEGF HHIP HYCC2 IGF2BP3 IL11 IL31RA INHBA INPP5F ITGA2 ITGA6 ITGB8 KCNN4 KCNQ5 KCTD12 KDR KMT2D KRTAP2-3
KRTAP20-4 KRTAP4-8 KRTAP4-9 L1CAM L3HYPDH LIMCH1 LINC00260 LOC100034248 LOC100129033 LOC100133106 LOC100508226 LOXL2 LRRC59 MAGI1 MAML2 MAN2A1 MAPK13 MAPKAP1 MAPKAPK3 MGLL MIR100 MIR125B1 MIR137HG MIR181A2 MIR221
MIR224 MIR29A MIR29B1 MIR503 MIR503HG MIRLET7A2 MMP1 MT1A MT1E MT1JP MT1X MTCH1 MTCL3 MYO5A NAP1L3 NAV3 NCAM2 NCKAP1 NEGR1 NFIB NOTCH2 NRP1 NRP2 OR5P2 OR5P3
OSBPL11 OSBPL8 OVCH2 PAFAH1B2 PAK2 PCLO PCNX2 PDCD1LG2 PDE1C PDGFC PGM5P2 PHACTR2 PHLDB2 PIGS PITPNC1 PLAC8 PLAT PLCL2 PLEC PLPP4 PMP22 PODXL POLR3G PPFIA2 PRKACB
PRKCH PSMD1 PSME4 PTPN12 PTPN22 PTPRG PXN RAB1A RAB3B RBM3 RBMS3 RC3H2 RCN2 RGMB RGS4 RHEB RNF168 RPL7A RRP12 SACM1L SAMD12 SAMD4A SBF2 SCARNA4 SCN5A
SEC63 SERPINE1 SF3B3 SHLD2 SHLD2P1 SLAIN1 SLC16A7 SLC20A1 SLC25A24 SLC35D4 SLC38A4 SLC39A14 SLC44A2 SLC4A4 SLC7A1 SMURF2 SNORA14A SNORA36A SNORD36B SNORD44 SNORD5 SNORD56B SNORD75 SNORD76 SNORD78
SNORD79 SPRR2D SRPX SRPX2 SSR1 SSTR5-AS1 STARD13 SULT1A2 SVIL SYT1 TACC1 TCAF1 TEAD1 TGFB2 TGM2 THBS1 THSD4 TIAM1 TLR4 TMEM131 TMEM87B TMTC3 TNC TNFSF15 TNRC6B
TOPBP1 TPM3 TRPC1 TSPAN17 TTLL7 TUBA1A TUG1 UBA1 USP38 UTP20 VARS1 VEGFC VEPH1 WARS2 WASHC5 WSB2 WWC3 YIPF1 ZBTB4 ZFHX4 ZNF175 ZNF333 ZNF792 ZNF875

Gene set: LOXL2 DEPLETION human GSE35600 sample 115
Study: GSE35600
